Organism: Mus musculus
Source: Enrichr library TF Perturbations Followed by Expression
Set type: genes differentially expressed after knockdown, knockout, mutation or overexpression of the named gene
Resource: http://www.ncbi.nlm.nih.gov/geo/

Up-regulated or higher (201):
Rpl13 Rcan2 Ssr3 Csrnp1 Ddit4 Chchd1 Flnb Cox8a Coxfa4 Coa5 Dnajb4 Dhx15 Cox7a1 Uqcrc1 Mpc1 Tma7 Bsg Pfkm Tcap Stard7 Cyc1 Pgk1 Lum Uqcc2 Cox5b
Atp6v1g1 Prpf19 Idh3b Ifitm2 Serpine1 Hspb1 Tesc Slc3a2 Vdac2 Rpl19 C1qbp Atp5f1c Cd14 Ano10 Nsfl1c Rps5 Ndufv2 Errfi1 Psmb6 Vdac1 Uqcr11 Ppia Casq1 Lamp1 Fcf1
Kdg4 Nexn Cox5a Pabpn1 Dcaf11 Esam Lamtor1 Kifc3 Art3 Homer2 Ndufb11 Tinagl1 Ehd4 Chchd10 Nfkbia Apoo MT2A Tecr Rpl22l1 Cox14 Hjv Cebpb Eno3 Lamtor3 Eef1a2
Ndufb7 Klf15 Timm23 Myot Herpud1 Psmb7 Pdhb Hspa1a Snx17 Fndc3b Ptgds Ifitm3 Tnfrsf12a Ackr3 Cd81 Rpl7a Myh6 GVINP1 Rplp0 Cox6a1 Twf2 Dgat2 Cox7a2 Tiparp Rpl17
Ckmt2 Ccn1 Coq7 Hrc Casq2 Polr2l Jund Polr2i Mylk4 Hadhb Tcp11l2 Gpx4 Serpinh1 Sdhb Mir22hg Ank1 Oxct1 Cdkn1a Rps14 Ndufb5 Tnnc1 Vdac3 Srsf5 Ube2s Mgp
Hspa1b Agt Atp5mc1 Ech1 Snrnp27 Inpp5j Scn5a Bag3 Ndufa8 Ndufb8 Sox4 Hpcal1 Adprhl1 Map1lc3a Ctbp1 Myom1 Fus Bnip3 Rhob Prdx1 Mknk2 Wfs1 Nppb Cisd1 Rpl23
Amd1 Ndufs7 Ogn Emc2 Dhrs7c Acot13 Hspa5 Nek9 Sparcl1 Atp5f1a Sgk1 Myoz2 Nudt3 Rplp1 Rgcc Ndufa1 Nme2 Rpl34 Cntd1 Ndufb9 Tmem223 Psma2 Cox4i1 Psmb5 Pim3
Micos10 Gpc1 Skp1 Acadvl Pdk4 Ndufa12 Rpl26 Pah Rps17 Dek Tacc2 Klf9 Rpl18a Rpl27a Cox6b1 Gng5 Usp5 Ndufa10 Tomm5 Etfb Rps15a Acyp2 Bri3 Mreg Ube2e3
Rps27a

Down-regulated or lower (329):
Acaa2 Acox1 Acss1 Acta1 Actb Actc1 Actg1 Actn2 Adamtsl4 Adcy6 Agl Agtr1a Aldh1a1 Aldh2 Amfr Angptl4 Ankrd1 Ankrd9 Anks1 Antxr2 Ap4s1 Apba3 Aplp2 Apoe Appl2
Aqp1 Asb2 Asb8 Atp5f1b Atp5mc3 Atp5pf Atp6v1f B2m Bud31 C3 Cacna1c Capza2 Cat Cav1 Ccdc90b Ccn2 Ccng1 Cd74 Cdc123 Cdh2 Cfh Cfl2 Chpt1 Cldn5 Clic4
Clu Clybl Cmya5 Cop1 Corin Cox6a2 Cpe Creg1 Crip1 Cryab Cstf2t Ctdsp1 Dag1 Dctn6 Dennd5a Des Dap3 Dpep1 Dpt Dsp Dync1li1 Dynll1 Eef1a1 Eef1b2 Eef2
Efnb3 Eid1 Eif3f Eif4g1 Elob Epas1 Fabp4 Fam174b Fhl1 Fhod3 Flot1 Fmo2 Frmd5 Fsd2 Fxyd6 G0s2 Gabarap Gbp6 Gga2 Gid8 Gja1 Glul Gnai2 Gnb2 Gng11
Gnpat Gpx1 Gpx3 Grk5 Grn Grsf1 Gsn Gsto1 Gstp1 Guk1 Gyg1 H1f2 H2bc4 H4c8 Hand2 Hk1 Hnrnpa3 Hnrnpu Hnrnpul1 Hnrnpul2 Hsbp1 Hsd11b1 Hsdl2 Hsp90ab1 Hsp90b1
Hspa8 Hspd1 Hycc1 Ift70b Igip Ik Immt Impdh2 Ipo5 Irx3 Isca1 Itgb5 Ivd Ivns1abp Jagn1 Jpt1 Klf2 Klf4 Lamp2 Lap3 Ldb3 Llgl1 Lnpep Lrrc58 Ltbp4
Lynx1 Maged1 Mapk3 Mat2b Mb Mcf2l Mcfd2 Mdh1 Mfn2 Mgat4b Mgrn1 Mia2 Micu2 Mid1ip1 Mlf1 Mlip Morf4l2 Mov10l1 Mrfap1 Mrpl12 Mrpl18 Mrpl20 Mrpl24 Mrps6 Msrb1
Mtch1 Mtus1 Mxi1 Myadm Myh14 Myh7 Myl1 Myl7 Mylk3 Myom2 Myzap Naca Naxe Ndfip1 Ndrg2 Ndrg4 Ndufa5 Ndufs2 Ndufs5 Neat1 Nedd4 Nedd8 Nnt Noct Npm1
Nppa Nrap Nrtn Osbpl8 Oxsr1 Pabpc4 Paics Parm1 Pbxip1 Pdha1 Pdk1 Pdk2 Pebp1 Pecam1 Penk Perp Pgap4 Pgm5 Phlda1 Pik3r1 Plaat3 Pomp Popdc2 Ppa2 Ppargc1a
Ppif Ppip5k2 Ppp1ca Ppp1cb Ppp1r3b Ppp1r3c Prdx5 Prkaca Prkar1a Prnp Prr13 Psma4 Psme1 Psme2 Pmp22 Tns1 Pygb Pygl Pygm R3hdm2 Rab5a Rab9 Rack1 Ramp2 Retreg1
Rgs2 Rheb Rhoa Rhobtb1 Rhoq Rnf5 Rock2 Rpl11 Rpl13a Rpl21 Rpl28 Rpl3 Rpl36a Rpl41 Rpl6 Rpl8 Rps13 Rps8 Rsl1d1 Rsrp1 Rtn4 S100a13 Cd36 Sdf2 Sdhc
Sec23a Selenbp1 Selenow Sem1 Serinc1 Sgta Slc16a1 Slc35f5 Smim19 Smtn Smyd2 Snrpe Sord Sox18 Sptan1 Stard10 Stat1 Strip2 Stub1 Suclg1 Sult1a1 Svil Tbx20 Tceal8 Tecrl
Tgfbr3 Timm10 Tjp1 Tle5 Tmbim6 Tmem50b Tmem70 Tmod1 Tmsb4x Tomm20 Tpi1 Trim47 Tsc22d1 Tsc22d3 Tuba1a Tuba4a Tubb2a Txlnb Txn2 Txnip Uqcrb Vegfb Vgll2 Vim Wbp2
Yipf7 Ywhae Zbtb18 Zfp36l1

Gene list: PPARA OE MOUSE GSE3067 CREEDSID GENE 2436
Study: GSE3067
